Organism: Homo sapiens
Source: Enrichr library LINCS L1000 Chem Pert
Set type: genes differentially expressed after treatment with a drug or compound
Resource: https://clue.io/

Up-regulated or higher (83):
TRIM13, ADH5, KCNK1, ATP6V0E1, DDX31, ABCA5, CDH8, ATXN2L, DLEC1, ABCA6, RTN3, PPFIBP2, GNL3L, ADRA1A, IGKC, CFLAR, APEH, CNPPD1, CALM1, HIP1R, DUSP22, MISP, SLC25A13, ARHGEF17, IGFBP1,
ARPC2, UBQLN2, GOLGA2, FOXN3, COL19A1, CYP2A7P1, NOP14-AS1, ENDOU, CCDC177, LAMB4, IL16, ATP2B1, TMEM59L, CDS2, NCR3, B9D2, RREB1, SLC26A1, AKAP13, ADA, CRYZ, CCNF, BHLHE40, ARHGAP22, HTR3A,
MAP2K2, DYRK1B, L1CAM, TMT1A, HAVCR1, MTMR7, CST6, NBR1, NCK2, TP53, TATDN2, DDB2, ETV2, MEIS3P1, EDEM3, CACNA1I, KCNJ12, ELOVL6, CNOT4, CFH, IL21R, ZNF821, DTNA, OPRM1, ENTREP3,
IFNW1, CAPG, CEP57, SH3BP5, APOE, ATRAID, MT1G, EIF4E

Down-regulated or lower (199):
ADAM5, ABCC6, MAP4K5, GRID2, ANKRD36BP2, SNCA, GMIP, COPS8, TIMM17B, CCT8L2, FRAT2, TENT5A, ADAMTS9, STAT5B, KIFBP, SGF29, CCNC, PPP1R13B, CLDN11, LSR, EED, CLDN9, BCAR3, HNRNPC, RBM15B,
CHD9, ELF5, BCL6, FAM215A, GPATCH3, LINC01558, TOR1A, BTN3A1, APOC4, EIF4EBP1, GPLD1, PGRMC1, GABRA5, ARHGEF40, CHIC2, ARSB, GTPBP4, COA1, STX1A, GAS7, APAF1, CD86, ADCY1, GORASP2, ARHGDIB,
DUSP3, ZNHIT2, ARIH2, ZMIZ1, GNPDA1, H2BC5, CHKA, ALOX12B, FRAT1, ACTA1, ZNF783, GPX7, FUBP1, CD47, RPL39L, CCL7, GML, ACOT13, HAL, APOD, IKBKE, ASGR2, CENPA, ZC2HC1C, GARNL3,
ACTR5, ACTB, BOP1, EML3, CETP, ZNHIT6, CIAO3, GPR176, GSTA1, AMBRA1, H2BC9, COL5A1, ANKLE2, CRYBB1, GRK3, ASXL1, ADRB2, FERMT2, CYP2D6, ABHD2, DCAKD, ARMC8, GABRG2, BRD3OS, GK,
ATP5MJ, DEGS1, CCZ1, ALOX12, EIF4G1, ALAD, CNIH1, ATP2A3, GUCY1A2, ARHGEF10, AP4S1, DAXX, OXCT1, ANKRD12, ATP9A, CNTLN, ATP6V1A, ANKHD1, CDKL5, EGFR, CDC123, ADSS2, HAMP, GTF2A1, DLX4,
NGRN, BAD, TFDP1, FGF18, PIP4K2B, CDH18, AMD1, UFM1, ASB1, MRPS2, CXCL1, CDC16, COASY, NENF, FOLH1, COL4A6, ADGRF5, ADGRE3, PSME2, RPN1, ARL1, PNOC, ANXA3, ZNF79, SACK1E,
JMJD6, MYCBP, OXA1L, CALR, ATP6AP2, ELMO1, CDC14A, MSH6, GPAA1, SATB1, ASS1, GNB3, C2CD2, CES3, GMPR2, H2AZ2, ATN1, ASNS, FGFR2, GNAS, CD84, CDC42EP3, AMH, MYL9, ATP6V0A1,
ARHGAP26, LAGE3, APPBP2, ASTN1, GFI1B, ANXA5, CLCN7, DBN1, IL1B, AGGF1, CIC, ANKRD27, GUCA2B, FUT2, HROB, UBE3C, ADAM22, PTPRC, HOXC4, FXYD3, CHRNA4, GPR25, NUSAP1, H2AC8

Gene list: CPC010 MCF7 24H-tremulacin-10.0
